Ariel Knockdown Jurkat Samples GSE112077 1
Homo sapiens, Enrichr library RNAseq Automatic GEO Signatures Human

Study: GSE112077
Set type: genes differentially expressed between conditions of a GEO RNA-seq study

Up-regulated or higher (250):
AC002310.11, AC007325.4, AC009022.1, ACTG2, ACTR1A, ACVR2B, ACY1, ADAMTS17, ADGRG1, ADISSP, ADORA2A, AGO3, AIMP2, ALKBH2, ALKBH3, AMPD2, ANTKMT, AP2S1, APTX, ARAF, ARC, ARL2, ARPC4, ARRDC4, ATAD3A,
ATG101, ATG4D, ATP4A, ATP5MC1, ATP5MJ, ATP6V1F, BCAP31, BNIP3, BOP1, BST2, BTG2, CAMKK1, CBX2, CBX6, CCDC6, CCDC78, CCDC85B, CCDC86, CCNQ, CD1E, CDK8, CDR2L, CHCHD3, CHPF, CIAPIN1,
CIB1, CIMIP2A, CLTC, CPLX1, CPTP, CUL7, CYB561A3, DBN1, DDIT3, DDIT4, DERA, DHRS2, DMAC1, DNAJB6, DNPEP, DUSP2, EIF3B, EIF6, ENDOG, EPB41L4B, ETS2, EVPLL, EXOSC4, FAM171A2, FAM89B,
FARSA, FASN, FBLN2, FBXL12, FES, FGFR3, FLNB, FOCAD, FOS, FOSB, FOXK2, FXR2, FZD6, GADD45B, GALNT12, GCAT, GCH1, GET3, GFUS, GLIPR2, GNAI2, GPSM1, GRID1, GRINA, H1-6,
H2AC25, H2AC8, H2BC26, H2BC27P, H2BC8, H3C1, H4C14, HAGHL, HES4, HKDC1, HSPA1B, HSPA6, HYAL2, ID3, IFITM1, IFRD1, IL9R, IRAK1, ISG15, ISOC1, ITPK1, JUN, JUNB, JUND, KIF5B,
KLHL26, LANCL1, LIME1, LRRC1, LRRC47, LSM12, LSM6, LYPLA2, MAFA, MAFK, MAP3K9, MARK3, MCAT, METRN, MEX3D, MFNG, MIB2, MKNK2, MKRN1, MRPL2, MRPL40, MRPL58, MTSS2, MXD4, MYBBP1A,
NDUFB10, NECTIN1, NEIL2, NELFCD, NME1-NME2, NOTCH3, NPM1, NPM3, NPTN, NR1H2, NR4A1, NRBP1, NRSN1, NTHL1, NUCKS1, NUDT11, NUDT16L1, OSCP1, PAIP2B, PCCB, PEX5, PGAM5, PGM2L1, PHEX, PIGCP1,
PIMREG, PITPNM2, PITX1, PLD6, PMEPA1, PNP, POLR2G, POR, PPP1R15A, PRELID1, PREX1, PRKCA, PRR5, PSMD10, PTCRA, PTK7, PTMS, PTPRK, PTPRS, PXDN, RAB4B, RAG1, RBM15B, RCAN1, RCOR2,
REEP6, RFXANK, RGCC, RMND5A, ROGDI, RP11-111K18.1, RPL7L1, RRP9, RSL24D1, RUBCNL, SARDH, SEMA7A, SEPTIN7, SH3TC1, SIX5, SLC16A3, SLC25A25, SLC25A33, SLC2A1, SLC43A2, SLC6A6, SLC7A5P1, SMAD3, SNAPC2, SOCS1,
SOX12, SRSF8, SUMO3, SWI5, TAMALIN, TBCD, TCEA2, TCP11L1, TMED5, TNFRSF4, TNRC6C, TOMM34, TOP3B, TRMT6, TRMT61A, TTLL12, TUBB2A, TUFM, USP10, VAMP3, VASP, VMA12, WDFY1, ZNF593, ZNF778

Down-regulated or lower (250):
YES1, GRAP2, ATP2B4, SLC16A7, ADAM17, AFF3, BCL2L12, FLI1, TRAK2, NCOA3, CCND3, CEP57, INSIG1, PAQR8, SLC40A1, ATF4, RSAD2, LCP2, SRPRA, LRRFIP1, ACBD3, RARS1, TRAF3IP2, CD38, MAK16,
PPIL1, CABCOCO1, POLR3GL, TLE4, KCNA3, NNT, FGFR1, XBP1, SLAIN2, DENND1B, SELP, C9, STK17B, ARHGEF10, FLT1, RPA2, CASP10, EPAS1, TAF8, CTSG, IDI1, ETV5, TBC1D4, KATNAL1, FAM111B,
TENT5C, STT3B, SELL, PI16, ITGA1, CMPK2, ABTB3, PIK3CG, SLFN5, MED28, CD69, NAA50, TSHR, TXLNB, RCBTB2, IPO11, EVL, PLCB1, CDC42, PRKCH, ST8SIA4, GIMAP2, C12orf75, TESPA1, TDRD9,
ARRB1, SET, DCUN1D1, TMEM230, PDIA6, COX16, LY9, ALDH1A2, CARNMT1, GIMAP1, SNX13, STAMBPL1, SMAD5, PREX2, TMOD2, GVINP1, PRKCE, PELI2, NLK, CCZ1, PALM2AKAP2, H6PD, PITPNB, EIF4EBP2, SEM1,
PRKACB, PALD1, VGLL4, STAT5B, TNFSF4, LMAN2, IQGAP2, AMMECR1, SH3KBP1, CD96, TWSG1, HAUS6, ACO2, ZBTB21, ARID5B, PSAT1, ADCYAP1, IPCEF1, PPP1R16B, ANKRD28, PEX5L, PLCH1, MAN2A1, JAK3, SLC7A1,
NMT2, TNFSF10, CCR2, UBAC1, SERINC5, PIP4K2A, HAT1, RAP1GAP2, TRAT1, GZMA, BCL10, CLCN3, AC013461.1, EIF3A, RPLP2, TOX, SLC26A2, CD84, PALLD, ATP9A, TFAM, FAM217B, DPYD, SPSB1, TMED7-TICAM2,
GALNT8, EIF4H, PPM1H, ADAMTS1, BCAT1, OXR1, ITGB3, CCR4, SERPINB8, FYB1, ANXA1, SVEP1, PHKB, LIG4, SPON1, LRIG1, CELF2, GALNT6, PRPS1, AGO1, RAB11FIP1, ANKRD33B, GAS7, KRT1, GIMAP7,
CHMP2B, OSBPL3, GLTP, LRATD2, GPA33, TWF1, SPINK2, APOL6, TGFBR2, HECA, CTDSPL, CD226, SLC7A11, RAD21, GNAQ, IKZF2, LPXN, SEMA4A, DPY19L1, STX6, CDC40, GIMAP1-GIMAP5, SORL1, DOCK10, SATB1,
FIRRM, UBE2W, PAG1, ICOS, GIMAP4, SLC25A40, UBE2T, ITGB1, ARAP2, MCFD2, SAMSN1, HES1, ITGA5, OSTC, KCNA6, RUNX2, DBF4, CNOT9, SMARCA2, RNF144A, SAMD8, YPEL1, HTATSF1, MAD2L1, PECAM1,
GIMAP6, BMAL2, PIKFYVE, ASS1, LBR, RCAN3, VAV3, ATG13, RPLP1, NTAN1, ACTG1, NEK7, CCZ1B, CREG1, ITGA4, ADA2, ZDHHC20, ABRACL, SEL1L, TNIK, P2RY8, ZNF462, CERKL, LEPROTL1, VLDLR
